Set: IRS1
Organism: Homo sapiens
Source: Harmonizome dataset CM4AI KOLF21J CRISPRi Gene Perturbation Atlas
Set type: gene perturbation
Association: gene-gene perturbation associations by differential expression of gene A following perturbation of gene B
Measurement: gene expression by RNA-seq
insulin receptor substrate 1. This gene encodes a protein which is phosphorylated by insulin receptor tyrosine kinase. Mutations in this gene are associated with type II diabetes and susceptibility to insulin resistance. [provided by RefSeq, Nov 2009] (NCBI Entrez Gene Database, 3667)

Increased expression (206):
PSD2, PADI2, SLC38A8, ZNF575, SCNN1A, IRF9, UPP2, SLC22A13, MCHR1, SLC35D3, DNAAF8, ADAT3, LTF, SOX21, PARN, GPR146, TBC1D3L, ARSI, NKX3-1, ACTR3C, FAM187B, CFAP74, ZACN, NKAPL, GJA3,
SIX2, NTRK2, FABP9, P2RY8, CA7, MEP1A, COX7A1, FGD2, SKOR2, CHRNG, GDNF, KCNMB1, MYOM2, SLC23A3, TCAF2, BSX, USP54, TNS4, ARHGAP30, PAX5, WNT3A, FAM180B, SERP1, CTR9, KNG1,
OR51G2, GNLY, AKR1C2, UGT1A8, FAM229A, IL15RA, TMEM276-ZFTRAF1, CES4A, RAG1, CAPN3, RIPK4, PNLIPRP1, MOSPD2, C9orf40, CD48, LEAP2, GNGT2, STING1, GMCL2, COXFA4L3, SAXO5, CIMAP1A, EXOC1L, REELD1, CATSPERZ,
CFAP100, CPHXL2, MYOCOS, NBPF14, SAG, PRR18, RUNX2, MYH15, CACNA1S, CYP2F1, CHRD, ALG10B, CLDN5, TUBA3D, CCDC121, S100B, LRRC3C, RDH8, MIOX, DOK7, ZNF705D, HTR3E, HNF1A, PMP22, OR10AG1,
FMR1NB, PTPRQ, ACSM4, RGS11, CDC20B, CTAGE15, MAMDC4, BTNL9, KRT222, ANKRD61, RNFT1, FAM163A, ZNF703, KRTAP5-11, SLFN12L, ZMYND15, GNG8, HS3ST6, PMP2, ALAS2, TP53AIP1, GNA15, ZNF132, JSRP1, SLC7A9,
PTDSS1, ILDR2, CTXN2, DMRT1, CSDC2, IGIP, CLUL1, IL27, LMX1B, ZCCHC18, DHH, CALHM3, CPA2, CLEC4D, PSKH2, ITGAM, FAM209A, CAGE1, BAHCC1, SHISA8, OR52N4, SHE, DDX53, TLN1, GRM2,
OR5A1, ZC3H11B, ASCL2, MROH2A, LPA, EPHB3, NWD2, STEAP4, GPR101, TAS2R13, CAPS, ASGR2, RSPH1, PODNL1, PRDM8, PRDM1, MMP13, SHBG, PSORS1C2, SLC7A4, AMER3, ZNF534, LPAR5, TBC1D28, GLT6D1,
TSKS, IFNK, SDSL, TGM2, LAMP5, NTSR1, SPOCD1, PTPRM, FAM131A, EIF4EBP3, ANAPC7, PTX3, LDAH, MSRB3, ATP1A3, SEM1, PDE11A, DPEP3, MAGEL2, RAPGEF5, MSN, ARL6, CPE, KIAA2013, RPS27L,
CLDN10, L1TD1, SLC66A3, TMEM141, NPL, SLCO5A1

Decreased expression (73):
VIPR2, DSEL, TBKBP1, IRS1, STK32A, ZNF470, LRRN2, LIMCH1, SLC24A4, ADGRL4, RPS6KA4, PLEKHB1, ZNF157, DMRTA1, PPIF, DSCAM, BCL3, EMC6, C21orf91, FAT2, CPTP, ATP2A3, CASR, FEZF1, ZNF304,
RNF2, SPCS3, PMS1, RAD50, FBRSL1, IQCN, MPP1, PKP1, SAMD14, LINC02798, AZIN2, GHRHR, CFAP99, EHD2, SOX7, FCRL5, ENTPD2, LRRC19, INPP1, CUX2, DIABLO, VMAC, POTEI, LGALS14, DAPL1,
PPP1R3E, MLIP, COL27A1, BCR, CD320, MYO5C, FEM1A, COL6A6, PAQR8, DDX54, TAB1, COL13A1, GRIN2A, WDR91, NBPF15, RPGRIP1L, PCYOX1, STK11IP, RASGRF2, SAMSN1, ALPK3, RIPK1, PPME1
